Organism: Homo sapiens
Source: CM4AI KOLF21J CRISPRi Gene Perturbation Atlas, Harmonizome

Up-regulated genes (260):
TMEM160, CDH10, ISLR, PCDH20, ABCG8, FRMD8, FOXA1, SMIM7, AIFM3, CACNG2, MYO9A, TMIGD3, TNR, NDRG1, ACP4, CHRNB4, FOXO6, DFFB, H2AC1, CBX3, WDSUB1, RAB9B, PLEKHA8, RNF227, PWWP3B,
TRIM72, DGCR6, TRIM7, GLRA3, ARHGAP32, FLVCR2, SSTR1, SIGLEC9, LRRC26, ZNF582, SMIM31, SOX7, EFNB2, CD80, NCLN, ABCA7, HKDC1, SH2D6, IL12A, RGSL1, CAPN8, B3GNT6, OPTC, GPAT3, AVPR1B,
MIA, ANKS4B, GPR78, FAM153A, ZPLD1, AANAT, CFAP157, CA9, USP3, POLG, WEE2, BCL2, EDAR, SHC1, TRPM1, BLOC1S3, MSX2, PARP10, MPL, CGB7, SLC17A6, KCNH4, C9orf43, WDR93, HSD11B1,
STARD6, PCDHGB4, HGF, RAD9B, PRH2, AMOTL2, AMH, BNC1, AKIP1, CIMIP2B, VWC2L, ZNF705D, SLC38A11, CD86, MMP8, C1orf105, BMPR1B, ITGB3, ST6GAL1, LRFN5, CLEC4D, LUZP1, BNIP2, MEIKIN, MSANTD1,
TRIM31, MIOX, CD160, ATG12, ZNF575, TULP3, ERP27, PLCD4, THTPA, RHOJ, ARL5C, CFAP74, TMEM213, HPSE, DRC10, SLC22A4, TTLL10, CCNP, RBM24, TMEM275, ZBTB16, NHLRC1, GATA4, SGCZ, RERG,
TMEM161B, AVPR1A, CLIC5, IDI2, MID1IP1, LCT, USP6, ASCL1, BCL2L15, ADAMTS4, SLC5A9, QRFPR, SDR42E2, CNR2, HAO2, EIF4E1B, OPA3, CATSPERD, CSPG4, LRRC4B, TRIM61, CFAP47, TAOK2, MEIS2, IFI30,
CYP2A13, NICN1, KIAA1217, DPPA3, NIPAL4, TBC1D26, CCL24, SAMD8, C8G, UBE2C, GRIN1, CERCAM, CHRND, CARD6, GFY, GDNF, WNT7A, PITX2, DRD4, DGAT2L6, SURF4, TSGA13, OR2A12, TPX2, ROM1,
MYL10, DEFB134, AHCYL2, CD79A, NLRP1, ABHD1, SOST, C5AR2, GRM6, TRIM50, CD22, P2RX1, DUOXA1, IKBIP, TTLL8, NFAM1, TSHZ1, ALOX15, ETV3L, DBF4B, SCYL3, RIIAD1, BAIAP2L1, DOCK4, TNNI1,
SPATS1, GNB1, CCDC102B, TAS2R19, IRF5, ZNF366, CPHXL2, KCNJ15, GOLGA6L4, INHBC, ZSCAN22, TERB1, NUTM2A, MINAR1, ABCB1, ITGB7, LOC124906010, PKD2L1, SKOR2, SMIM39, IL17REL, DUXA, TRIM8, MYH8, TPGS2,
EGR2, PHACTR3, TCAF1, SSTR5, SLFNL1, NEDD4L, TSGA10IP, AKAP6, INO80B, NFIX, KRT3, RNF39, GCM1, PCDHGB1, TMEM63C, PALMD, SLC10A5, VMA21, GREM1, MAD2L1, SLA2, IVD, GAGE10, FCGR2A, GDF6,
GALR3, CCER1, TUBB1, CYB5A, ANGPTL3, PADI4, SLC22A8, PRRX1, GBP6, GPR35

Silenced gene: PNCK
